Gene set: CPC006 A375 6H-BRD-K92301463-10.0
Species: Homo sapiens
Database: Enrichr library LINCS L1000 Chem Pert
Set type: genes differentially expressed after treatment with a drug or compound
Resource: https://clue.io/

Up-regulated or higher (14):
- ALDOB (aldolase, fructose-bisphosphate B)
- ANKRD12 (ankyrin repeat domain 12)
- APOB (apolipoprotein B)
- CD81 (CD81 molecule)
- CLEC16A (C-type lectin domain containing 16A)
- CLN3 (CLN3 lysosomal/endosomal transmembrane protein, battenin)
- CUL9 (cullin 9)
- DOCK6 (dedicator of cytokinesis 6)
- ERAP1 (endoplasmic reticulum aminopeptidase 1)
- MELK (maternal embryonic leucine zipper kinase)
- NR0B1 (nuclear receptor subfamily 0 group B member 1)
- NR0B2 (nuclear receptor subfamily 0 group B member 2)
- PTK2B (protein tyrosine kinase 2 beta)
- STX1A (syntaxin 1A)

Down-regulated or lower (9):
ADAMTS7, ADH5, AKT1, AMDHD2, ANGPT2, CARMIL1, CDKN2D, FAM149B1, NPRL2
